GSE48009 IRKO Mm Chip MammaryAlveolars
Homo sapiens, Enrichr library Diabetes Perturbations GEO 2022

Study: GSE48009
Set type: genes differentially expressed in disease samples or models against controls
Resource: https://appyters.maayanlab.cloud/#/Gene_Expression_T2D_Signatures

Down-regulated or lower (170):
ADAMTS18, ADAMTS3, ADAMTS9, ALYREF, ANTXR1, APOBEC1, APOD, ASF1B, ATAD2, BMP7, BRCA1, C1QB, C1QC, CALD1, CAPN6, CAV1, CCNA2, CCND1, CCND2, CDC6, CDCA7, CDO1, CFD, CHEK1, CKB,
CNN1, CNN2, COL1A1, COL1A2, COL3A1, COL4A1, CORO2A, CRELD2, CRISPLD2, CXCL14, CXCL9, DCN, DGAT2, DHFR, DNASE1L3, DPT, DSP, DTL, EGLN3, EMB, EOGT, ETV5, FABP4, FBLN2, FBN1,
FEN1, FIGNL1, FMO1, FMO2, FN1, FSTL1, FZD3, FZD7, GAS1, GATM, GJA1, GPRC5B, GPX3, GSN, HAS2, HAT1, HELLS, HMGB2, HSPH1, ID4, IDI1, IFITM2, IFITM3, IGFBP4, IGFBP7,
IL17B, IRX4, KANK4, KANSL1, KPNB1, LAMA3, LAMC1, LIG1, MAOB, MARCKSL1, MCM2, MCM3, MCM4, MCM5, MCM6, MCM7, MFAP5, MGP, MIS18A, MMACHC, MMP2, MMS22L, MOXD1, MRPL52, MS4A4A,
MSMO1, MSRB3, MTMR9, MYBL2, MYL9, MYLK, NDRG2, NID1, NT5DC2, OSR1, PA2G4, PAPPA, PCDH18, PCNA, PCOLCE2, PDGFA, PDLIM3, PDPN, PERP, PGM5, PHLDA3, PLTP, PMP22, POSTN, PPIC,
PPP2R5C, PRIM1, RBL1, RBMS3, RBPMS, RDM1, RELN, RFC4, RPA2, RPL38, SEMA6D, SIVA1, SMC2, SMTN, SNAI2, SOCS2, SPARC, SPRED2, SRM, STOX2, TAGLN, TCF19, TEAD1, TGFB1I1, TGFBR3,
TIMP3, TIPIN, TOP2A, TPM1, TPM2, TPPP3, TRIM29, TRIP13, TRPM3, TSPAN2, TUBA1C, TYMS, UBE2N, UHRF1, USP31, VCAN, VIM, WEE1, WIF1, ZGRF1
